Organism: Homo sapiens
Source: Harmonizome dataset LINCS L1000 CMAP Chemical Perturbation Consensus Signatures
Set type: small molecule perturbation
Association: gene-small molecule associations by differential expression of gene following small molecule perturbation
Measurement: gene expression by L1000 assay

Increased expression (230):
CX3CR1, IL2RB, RAP2B, FAM168A, SCARF1, ARHGEF12, MAN2A2, GCLC, AMT, SNTB1, PTPN12, EPHA2, SPTA1, TCERG1, CDH1, PCDH17, ADGRL2, CD33, DPAGT1, PTPN22, ST3GAL6, RNF44, ITGA4, NINJ2, TRIM44,
LBH, GSAP, ITGAM, ZNF74, XPOT, CDK13, RIPOR2, MNDA, RRP1B, SYN3, S100A11, ABCB6, SLC22A3, STS, AUTS2, FZD4, CDK2AP1, NID2, CUL4A, PHACTR1, REXO2, HS3ST3A1, GMPR2, LDHB, BBS1,
DOCK9, KCNS3, SRRM1, ST8SIA3, RSU1, DYRK2, GFI1B, CORO2B, CCL4, CST4, RSF1, DNTTIP2, EHD3, CYP26A1, CD244, SRPK1, DIAPH3, RERGL, SIRAL2, ZMYM2, PKP4, PUM3, DNAJC16, ANKS1A, DPF2,
PPP4R1, PPP2R2A, ADARB1, NMBR, CST1, GLRB, PLXDC1, TARDBP, CAMSAP1, ARHGAP26, WDR59, ZEB2, COPZ1, ARIH2, TRIB2, CYBB, CAPN1, ROR1, AARS1, PIK3CD, FYN, KCND3, ADGRF5, GNPAT, ASXL2,
RPA1, ZC3HAV1, PTPRC, UPF3A, DHX57, SKIC3, DUSP7, DLGAP5, DIAPH2, GRM8, SLCO1B3, SRPRA, JAG1, SLC17A1, POLD3, KCNB1, LCK, TMEM258, ZNF93, KCNAB1, NNT, ATG10, PARP8, ATF7IP, MFHAS1,
ZSCAN32, PTGDR, AZGP1P1, KEL, DGKB, RAB1B, ACAD8, TNC, GABRB3, MLLT3, LAMC1, PTK2, TMEM50A, CST2, FNBP1, USP25, PTPRD, NSMAF, JCAD, CYP39A1, SOCS6, MCM3, PIP4K2A, ARAP1, RRAGA,
DLG2, GPR6, KCNJ2, ISL1, HMGB1, COL4A1, MALT1, S100PBP, ENAH, SLC25A13, LRRC8D, SH3BP4, GIMAP6, PRUNE2, AOAH, SATB1, PTPN4, KCTD14, PCYT1B, AGTPBP1, ZZZ3, ZNF141, TCP10L, ARHGAP1, TENM4,
DYSF, RUNX2, MARK1, SLC16A2, ACSL6, ANKRD13C-DT, TOPORS, KCNH6, CCND1, P2RY13, PEX1, PFKM, KRT38, SLC34A1, MELK, PDZRN4, CSF3R, RFPL2, VCAN, TMEM109, TEX41, CRTC3, ZNF257, CYP2B6, PRKCI,
NIPAL3, KCTD3, NID1, CYFIP1, SNX1, DHRS1, PPFIA4, IL21, H2AX, LINC00339, ZNF532, KANK2, SETD6, SLC9A7, RFX7, ARG2, ZFYVE26, YES1, BMP2K, NANOG, EVC, GTF2IRD1, TRPM1, PFN2, ATXN7,
SUGP2, USP48, RNF111, GCLM, MERTK

Decreased expression (326):
CIRBP, SIVA1, PMVK, WDR62, ACADS, GNAI2, CDHR5, TWF2, ZNF428, MYCNOS, IGFLR1, CARHSP1, ARF5, ZNF821, ABCD1, FZR1, MRPL12, RPS9, RPS6KB2, TUBA3D, MXD4, BCL7C, LMAN2, EFNB1, CRIP2,
GLB1, GFER, SAMD4B, NRBP1, CASZ1, NAA10, U2AF1, TRAF4, MXD3, PXMP2, PRDM12, ST3GAL4, TMEM160, PAPSS2, ZNF771, DOC2B, CBX8, ILKAP, PODXL2, PRKAG1, AMH, NFKBIB, ACTL7A, BTNL3, NXPH4,
SDHAF1, MLN, BEGAIN, MBD3, TRABD, CRYGC, IKBKG, ZSCAN2, GSDMD, PDCD1, LAGE3, IL17RC, SLC6A7, DGCR6L, TAOK2, CIDEC, GAA, PRMT7, TPSD1, ADAM15, BLTP2, DCXR, B4GAT1, DHX58, SIRT6,
SEC24C, ATP6V0B, LIG1, CIB2, FRMD4A, MASP1, GBX1, RETSAT, NTSR1, KDM4B, CIDEA, COASY, SYMPK, ISOC2, LRRFIP2, TH, DYRK1B, ETFB, PTPRH, CYTH2, HAUS7, EDC3, COL17A1, PIP5K1A, NUDT2,
IRAK4, PPP2R1A, PSPN, CCDC134, TPSG1, GPS1, EFNA3, NOSIP, CHMP1A, EMD, EXOSC9, ASIP, SNCB, PRORP, TM4SF5, BTNL8, ANPEP, ACOT8, EEF1D, AP1B1, ARHGEF3, MYBL2, PEX16, PPIG, CHRNA6,
SLIT1, HDAC11, NOC4L, CENPX, SAP30BP, PLXNA3, GJA8, CLPTM1, MZT2A, TMEM259, SDF4, ADTRP, EPN1, PSAP, MAP3K10, CRYBB1, AMDHD2, H1-10, ZNF212, PHEX, H1-2, TULP1, GFI1, SLC19A3, MOB3B,
AGPAT2, TOM1L2, TSPAN1, PPP5C, CCDC57, RHOC, WDR25, NDUFB7, HIRIP3, TEDC2, OAZ2, ELP5, TUBA1A, NUCB1, CST6, WNT7A, CLEC10A, ZNF839, GUCA1B, SREBF1, ARHGAP4, DNASE1L2, EFNA4, PRPF31, ERF,
NBR2, TNFRSF4, COLGALT1, UBE2M, MALL, AAGAB, VAMP5, IFI35, AP4M1, MYBPC3, TRNAU1AP, PEX2, HEMK1, DNAJC22, HS6ST1, DNAJC7, POLD1, CREB3, ADRA2B, B9D2, MATN4, ARFRP1, MFSD11, NCAPH, GFUS,
MOSPD3, MAGEB2, LTBP4, IL3RA, PSMD8, BIRC5, SIL1, FPGS, NDUFS6, NCAPH2, SMARCD2, ZNF205, H2AC18, FDXR, PYCR3, TFPT, POMC, SDF2L1, COX5B, SGTA, RAB5IF, TMUB2, ABCB8, CRYBB2P1, PCDHGA9,
CLTB, SNN, KLF6, VAV2, TMED9, RAB4B, NOS3, BAIAP3, DOK3, MAPK3, INSL5, AKT1, LIPE, ANGPTL8, NAP1L4, BRME1, PRSS22, RAC3, HIF1AN, MGAT1, YIPF2, CCDC85B, GRIK5, GJA3, GPR173,
HNF1A, COL9A3, IDUA, REM1, PFDN6, TNNI3, SLC26A3, EEF1A2, H2AC14, NOVA2, ERCC2, SUPT6H, YY1, BET1L, KDELR1, CRYBA4, BAK1, NECTIN2, OPRL1, E2F1, REX1BD, KRT83, CHPF, AAAS, ABCA7,
WNT4, IGFBP2, SLC35C1, SNAPC2, NEURL1, LZTFL1, CLDN15, SEC61A1, LAMC3, NPPC, KLHDC4, SLC8B1, PYY, LMF2, ZNF785, SLC6A2, PNMT, GDPD2, RAB11B, SERPINA5, ADAMTS13, RLBP1, UNC93B1, TREX2, TACO1,
PCDHA10, PLD2, MAOB, MT1F, FASN, CSK, DDX51, SERPINA3, RNFT2, IL10RB, TRMU, CCK, NEUROG3, AURKAIP1, MED9, KRT33A, SDK2, ETS1, KLK14, CAMK1D, COQ4, CYP46A1, GPAA1, TRPM4, NPFFR1,
DNASE1

Gene set: BRD-K63107801
